CPC006 TYKNU 6H-mln2238-10.0
Homo sapiens, Enrichr library LINCS L1000 Chem Pert

Set type: genes differentially expressed after treatment with a drug or compound
Resource: https://clue.io/

Up-regulated or higher (55):
ABCD3 ADH5 ALDH18A1 ANAPC5 ANXA2P1 ATP6V1E1 ATXN10 BCAT2 BCL6 BUB1 C11orf71 C5 C6orf62 CD33 CLDN7 CLU CNTN1 CPNE6 CRYGC DENND2D DENR DHRS7 DICER1 DOP1A DSG2
DTL ETF1 FERMT2 GABBR1 GAPDH H2AC11 HSP90B1 HSPH1 IFNA2 IGHM KCNK5 KLK13 KRT84 LPCAT4 MAN2B1 MELK NOP14-AS1 NPM1 NPM3 NREP PHGDH PHKB POU5F1P4 PSMA7 PTK2B
RASA1 SLC27A3 SMYD3 TM4SF1 ZNF586

Down-regulated or lower (56):
- ACOX3 (acyl-CoA oxidase 3, pristanoyl)
- ACTG1 (actin gamma 1)
- ADAM28 (ADAM metallopeptidase domain 28)
- ADAP2 (ArfGAP with dual PH domains 2)
- ADRA1A (adrenoceptor alpha 1A)
- ALDOA (aldolase, fructose-bisphosphate A)
- ANKRD10 (ankyrin repeat domain 10)
- ASB1 (ankyrin repeat and SOCS box containing 1)
- ASB4 (ankyrin repeat and SOCS box containing 4)
- ATP2B1 (ATPase plasma membrane Ca2+ transporting 1)
- ATP6V0C (ATPase H+ transporting V0 subunit c)
- BCLAF1 (BCL2 associated transcription factor 1)
- BDH2 (3-hydroxybutyrate dehydrogenase 2)
- CA14 (carbonic anhydrase 14)
- CBLB (Cbl proto-oncogene B)
- CCDC30 (coiled-coil domain containing 30)
- CHIC2 (cysteine rich hydrophobic domain 2)
- CLEC1B (C-type lectin domain family 1 member B)
- COLGALT2 (collagen beta(1-O)galactosyltransferase 2)
- COPS3 (COP9 signalosome subunit 3)
- CYP2A6 (cytochrome P450 family 2 subfamily A member 6)
- CYP2E1 (cytochrome P450 family 2 subfamily E member 1)
- DAXX (death domain associated protein)
- DICER1 (dicer 1, ribonuclease III)
- EDRF1 (erythroid differentiation regulatory factor 1)
- EYA2 (EYA transcriptional coactivator and phosphatase 2)
- FOXD2 (forkhead box D2)
- FXR1 (FMR1 autosomal homolog 1)
- GPR135 (G protein-coupled receptor 135)
- GZMH (granzyme H)
- HSPA1A (heat shock protein family A (Hsp70) member 1A)
- IL16 (interleukin 16)
- IPO9 (importin 9)
- ITGBL1 (integrin subunit beta like 1)
- KAT8 (lysine acetyltransferase 8)
- KAZALD1 (Kazal type serine peptidase inhibitor domain 1)
- KDM5B (lysine demethylase 5B)
- LSR (lipolysis stimulated lipoprotein receptor)
- NOTCH2 (notch receptor 2)
- NPR1 (natriuretic peptide receptor 1)
- P4HA2 (prolyl 4-hydroxylase subunit alpha 2)
- PPP6R1 (protein phosphatase 6 regulatory subunit 1)
- RRP1B (ribosomal RNA processing 1B)
- RUVBL1 (RuvB like AAA ATPase 1)
- SFN (stratifin)
- SPAG7 (sperm associated antigen 7)
- TERT (telomerase reverse transcriptase)
- TIMM22 (translocase of inner mitochondrial membrane 22)
- UBE2J1 (ubiquitin conjugating enzyme E2 J1)
- UBR7 (ubiquitin protein ligase E3 component n-recognin 7)
- WASHC3 (WASH complex subunit 3)
- ZNF783 (zinc finger protein 783)
- ZNF79 (zinc finger protein 79)
- ZNF862 (zinc finger protein 862)
- ZNHIT2 (zinc finger HIT-type containing 2)
- ZNHIT6 (zinc finger HIT-type containing 6)
